Set: LJP005 MCF10A 3H-PHA-665752-10
Species: Homo sapiens
Database: Enrichr library LINCS L1000 Chem Pert
Set type: genes differentially expressed after treatment with a drug or compound
Resource: https://clue.io/

Up-regulated or higher (41):
ABHD4, AKR1B10, BACE2, BCL11A, BHLHE40, BLNK, CD55, CRABP1, CXCL1, CXCL2, CXCL8, CYP51A1, EXPH5, FDPS, FOSB, GDF15, HERPUD1, HMGCS1, HMOX1, HSPB8, IDI1, IGFBP7, INSIG1, LITAF, LYZ,
MSMO1, MTSS1, ORM1, PNKP, RND3, S100A2, SAT1, SATB1, SCGB1A1, SFTPA2, SFTPB, SIK1, SOD2, SQLE, SQSTM1, TSC22D3

Down-regulated or lower (21):
ACTN1, ADO, AKAP12, ANPEP, ASRGL1, COL3A1, COL5A2, EXOSC4, IARS2, KRT19, LOC100505650, MAP1B, OAT, PXDN, RAD51C, RBP1, SLC26A3, SLC39A4, SPP1, SRSF6, VCAN
